# CRCGN017_MCF10A.WT.HP_24H:P17

Organism: Homo sapiens
Source: Harmonizome dataset Carcinogenome Chemical Perturbation Carcinogenicity Signatures
Set type: small molecule perturbation
Association: gene-small molecule perturbation associations by differential expression of gene following small molecule perturbation
Measurement: gene expression by L1000 assay

ifosfamide 33.73 um perturbation at 24 h in MCF10A.WT.HP (Carcinogenome)

Increased expression (239):
ADGRE5, KCTD5, STAP2, EGF, PPP1R13B, VAV3, ZMIZ1, NOTCH1, SLC31A2, ITPKB, IGSF3, CTSA, CADM1, GPC5, CLCNKB, HNRNPM, THSD1, CATSPERB, P2RY14, ADGRL1, ATP6V1H, SLC12A1, UMOD, YTHDF1, SMR3B,
BTN1A1, PIK3IP1, TNK1, ARHGEF18, COL4A4, MATN2, FMO1, GRAMD1C, HSD11B2, RNF128, PIK3C2G, TUFT1, CLDN8, TMEM164, UBTD1, MTERF4, KCNJ16, TIGAR, PTH1R, SULT1E1, KLHL3, JAG2, ARHGAP8, TMEM254, GABRA2,
ZNF750, KATNIP, KCNJ1, MINAR1, VCPKMT, ENGASE, PRSS21, NPHS2, PRR15L, EFNA4, ARF3, DENND5B, NR3C2, CUBN, LRRTM2, ANKRD55, OPRPN, ERAP2, PRODH2, SLC7A6, ADGRE2, CCDC198, EPB41L4B, DGKI, GSDMD,
ALOX15B, HACL2, SOX30, WDR47, APOLD1, CDH17, ATP9A, COQ8A, DNASE2B, SLITRK5, P3H2, USP2, MMP1, ARHGEF40, PNISR, ATP1B3, DDX23, SLC9A8, MMRN1, RHBDF1, PDZK1, LGALS4, TACC1, IRF8, RASIP1,
SLC22A3, CYRIA, DMXL1, NDRG1, SNAI2, MST1R, DMTF1, TG, TRAFD1, SLC5A12, ULBP2, SLC9A1, HSD17B1, FXYD2, TSPAN12, TMUB2, CROT, MGAT4C, PARM1, ZNF672, MEIS2, TRPM3, H1-10, TBXAS1, PGCKA1,
SMAD1, ATG2B, EFEMP1, GALT, ATP6V1A, LRRC32, SH2D4A, SCGB2A2, TYRP1, CHKB, XPNPEP2, RGS18, CCDC102B, DGKA, PPIP5K1, ASTN1, VNN1, FES, NOD1, ARMH3, SLC10A3, PTGER4, FASTK, PLEKHJ1, ARHGAP25,
GATA6, CRYBG1, IL11RA, ATP6V0C, HTN3, COL4A3, TRIM52, TSHR, KNG1, GCDH, MMRN2, TNN, MAB21L1, NR1H3, TSC22D3, ARSL, EFS, PACSIN2, PRKN, POU2F3, DOP1A, RYR3, ZXDC, ESRRG, FOXN1,
ADGRL4, SLC22A8, TMEM40, SLC13A1, CELSR3, TAGLN2, EIF2D, HDHD3, GP6, TREM1, TNS3, GRHL2, AKAP8, CHRNA9, WIF1, ABCG1, KANK3, WASHC5, TPK1, LY75-CD302, ARHGAP32, CLDN1, AOC1, KLK1, KCNK5,
BSPRY, MC4R, BRINP3, DIS3, SENP3, SLC25A20, FOXD2, SLC25A5, SLC22A6, PAFAH1B2, PTPRB, PHIP, CSN1S1, CTNND2, KPTN, KLK11, TFRC, DOK4, HTN1, CPSF7, COPB2, RXYLT1, RAB29, ACSBG1, BCAP31,
EDNRB, FLG, SCN3A, JCAD, LMBR1L, LPL, NUP62CL, TYRO3, ROBO3, STRA6, P2RY1, FBXL12, SEMA4A, GABRB1

Decreased expression (208):
TXNDC9, RPIA, POLR2I, MRPL12, BASP1, TCEA2, TBCB, ERC2, FOS, TMEM147, MTERF3, SDHAF1, ZNF146, CD81, GTF2E2, CAPNS1, THAP11, LIPT1, COX6B1, PPIE, PSMD14, REV1, LSM2, CDYL, MZT2B,
COX5B, TXNL1, UBA2, TMEM14B, STX8, CHST10, UNC50, TGFBRAP1, PDCD5, BAG2, RBM42, MSMO1, CDC20, ANKRD27, SEM1, MRPL35, ORC4, NBAS, TPGS2, RPS5, AZIN2, PPP2R3C, PSENEN, KCMF1, TRAPPC2L,
PPM1G, HIKESHI, ZNF134, LRRC20, NPIPB6, ZNF592, EIF5B, FIBP, USP39, QPCT, LIN37, CSNK2B, TMEM131, UAP1, PSMC4, SLC27A5, UBE2M, TBC1D8, NXT1, LYRM4, GPN1, RUVBL2, BUD31, GPATCH1, DEAF1,
GPBP1L1, MMADHC, CCDC59, STK25, UQCRQ, OLA1, CEBPG, GSTO1, GALE, RBM15B, ERCC3, YARS1, EXOC2, MED28, IGFBP4, NT5M, MRPL23, RBX1, LSM6, RPL39L, SLC43A1, ZFAND1, MGAT4A, MRPL42, CCDC81,
C1QTNF3, DGUOK, PSMD8, GCFC2, LTA4H, MZT2A, STARD7, MUC4, FOXJ1, STN1, LXN, FBXO17, FXN, GYPC, GOLPH3L, ZDHHC11B, BCL7B, TIMM8B, NEK4, METTL5, IMMT, RPL36A, TMOD3, MEMO1, CHMP2A,
ZNF556, NUDT3, DCP1A, FLOT1, POP7, GEMIN6, GAMT, FUZ, GUF1, AP1S2, DBNDD2, PTCD3, ACTR1B, ZMYND10, ZIC1, TFPT, EMP3, COX7A2L, MRPS27, TMEM231, ZNHIT1, RRAGA, PRB3, KDELR1, CEACAM6,
ABL1, TCL1A, TARS1, PPP1R3D, MRPL40, UTP11, TXNDC5, CKAP4, SARS2, ZZZ3, CACNB2, CEP83, UBL5, ZNF536, QTMAN, RANBP2, CHMP1A, NCAPD2, GNL3, VWA1, NOP14, TOR1AIP2, LAPTM5, CLPX, MARCKS,
MYT1, BTBD2, SRPK1, E2F3, FAM216A, NNMT, CIAO1, SNRNP27, SEMA4C, SP3, MEPE, RPP30, DRAP1, EEF1E1, USF2, CST7, UFD1, MBD5, GNPDA1, MYL5, RMND1, MYL6B, S100A12, PCGF1, SIAH2,
ATRAID, ALDH1A1, PPARG, ABITRAM, CH25H, MPHOSPH10, NCAPH, ATXN1
